Organism: Mus musculus
Source: LncRNA2Target, expression changes after lncRNA knockdown or overexpression

Genes that go up (6):
- Proscos (proline synthetase co-transcribed, opposite strand)
- Ern2 (endoplasmic reticulum to nucleus signalling 2)
- Ciao2a (cytosolic iron-sulfur assembly component 2A)
- Xcr1 (chemokine (C motif) receptor 1)
- Prelid3a (PRELI domain containing 3A)
- Slc6a16 (solute carrier family 6, member 16)

Genes that go down (17):
9130401M01Rik, Acaa2, Cog4, Col8a1, Commd3, Ddx51, Fbxo25, Gss, Hccs, Med28, Ndufc2, Nkx6-2, Rrn3, Sparc, Srek1ip1, Tfcp2l1, Zfyve19

Experiment: linc1617 experiment 170
